# CPC006 VCAP 24H-7b-cis-10.0

Organism: Homo sapiens
Source: Enrichr library LINCS L1000 Chem Pert
Set type: genes differentially expressed after treatment with a drug or compound
Resource: https://clue.io/

Up-regulated or higher (151):
AASS, ABAT, ABCA1, ABI2, ADAM11, ADAMTS7, ADCYAP1, ADRA1A, AKAP9, ALDH1L1, ALDOB, ALOX5AP, ANKRA2, ANKRD12, ANXA2P1, APBA1, APEH, APOE, ARHGAP12, ARHGEF17, ARHGEF3, ASF1A, ATP5MJ, BIRC3, BMP3,
BNC2, CA4, CACNA1I, CACNB2, CALCRL, CANT1, CAP1, CAPRIN1, CASKIN2, CCKAR, CCR3, CD40, CD81, CD93, CDKN3, CEP97, CFAP68, CFH, CHRM5, CLCNKB, CLDN8, CLEC16A, CLN3, COCH, COMT,
CRBN, CREB1, CTF1, CYP2R1, DCAF11, DCAF8, DICER1, DLGAP2, DPM2, DTL, DTNA, ECHS1, EDEM3, ENTREP3, EP300, EPS8, ERG, ERG28, ERGIC3, ERLIN1, ESR1, ETV2, FKBP1A, FOXF1, GREM1,
GRIK1, HAVCR1, HDAC6, HEMK1, HOXA2, HSPH1, IGHM, INVS, ITGBL1, ITPK1, JAK3, KCND3, KLF9, LETM1, LOC100170939, LOXL1, LOXL2, LYRM1, MELK, METTL4, MLNR, MVB12B, MYLK, NOC2L, NPAS1,
NPBWR2, NPEPL1, NPHP4, NPRL2, NR0B1, NR0B2, NRF1, NUDT9, OAT, PKIG, PKLR, PKP3, PMP22, POLD4, PPP1R14B, PPP2R5B, PPP2R5C, PTGES, PTK2B, PTPRF, RABL6, RETREG2, RFC5, RNF34, RPA1,
RPAP1, RREB1, SKIC2, SLC19A4P, SMC1A, SNHG20, SOX11, SPACA9, SYNGR3, SYNRG, TANC2, TAOK2, TAX1BP1, TBC1D1, TBC1D9B, TCF12, TCF20, TMEM258, TNFAIP8, TNFRSF11B, TP53, TPI1, WASHC3, XK, ZWINT,
ZXDB

Down-regulated or lower (106):
CAPRIN2, CABIN1, ADAMTS2, PSMG1, CASC3, BCL7A, CEP83, DYNC2LI1, C8A, CADM3, FGFR2, CPNE1, PAICS, STXBP1, DDX5, NHLRC2, ELAVL2, AMH, ANXA11, ASGR2, CHMP6, SATB1, DRD3, BATF, CAPN2,
BCAT1, UBE3B, APOC4, CNOT4, ARL4A, GNA11, NIBAN1, WNT6, RRP12, HGF, CACNG1, FTCD, EIF1, HOMER3, CALM3, IL1B, TGFBR2, DDX17, TRAM2, CPOX, BMP1, SPTAN1, BID, ADAM5, H2AZ2,
DHRS2, RXYLT1, ARHGAP25, ARF1, AQP4, CDHR5, CAMK2G, KYAT3, CLSTN1, ADCY2, ADAM3A, ACRV1, EXTL1, PRKACA, ATP6V1D, H2AC6, ST3GAL5, DSG2, ATM, CES2, PSMB10, AKR1C1, ANXA2, GMDS, AGGF1,
FBN1, BRCA2, ANXA2P3, CHST3, CACNG2, EED, NIPSNAP1, CIAO3, ERBB2, CYP1A1, SMNDC1, ZNF862, DGKA, NOS2, THAP11, KIFBP, GUK1, PIP4K2B, CIB2, GABRA4, ZMYM2, ENC1, EFCAB14, AMBRA1, ACOT9,
HMGCR, GUCY1A2, DOK4, CCPG1, IKBKB, DEPDC5
